# clomipramine

Organism: Homo sapiens
Source: DSigDB
Evidence: expression signature from Connectivity Map microarrays

Down in HL60 cells (12):
BRCA1, CETN3, DMTF1, KPNA2, KTN1, MBNL1, NDUFA5, NOC3L, RAD23B, SFPQ, TMEM168, UCHL5

Up in HL60 cells (1):
LINC00273

Up in MCF7 cells (9):
ATF3 DDIT3 EGR1 FOS GDF15 JUN KLHL24 MAFF SLC7A11

Down in PC3 cells (108):
- RPL14 (ribosomal protein L14)
- TWF1 (twinfilin actin binding protein 1)
- DHX9 (DExH-box helicase 9)
- CCNE2 (cyclin E2)
- FARS2 (phenylalanyl-tRNA synthetase 2, mitochondrial)
- ITPR1 (inositol 1,4,5-trisphosphate receptor type 1)
- NUCKS1 (nuclear casein kinase and cyclin dependent kinase substrate 1)
- PTER (phosphotriesterase related)
- KANK1 (KN motif and ankyrin repeat domains 1)
- CA12 (carbonic anhydrase 12)
- MPPE1 (metallophosphoesterase 1)
- ZKSCAN4 (zinc finger with KRAB and SCAN domains 4)
- SMARCA2 (SWI/SNF related BAF chromatin remodeling complex subunit ATPase 2)
- TCF7L2 (transcription factor 7 like 2)
- OTULINL (OTU deubiquitinase with linear linkage specificity like)
- ID3 (inhibitor of DNA binding 3)
- MCM5 (minichromosome maintenance complex component 5)
- SLK (STE20 like kinase)
- TNFRSF11A (TNF receptor superfamily member 11a)
- ENO1 (enolase 1)
- S100PBP (S100P binding protein)
- MDH2 (malate dehydrogenase 2)
- RGL1 (ral guanine nucleotide dissociation stimulator like 1)
- IFI44 (interferon induced protein 44)
- DBT (dihydrolipoamide branched chain transacylase E2)
- PKNOX1 (PBX/knotted 1 homeobox 1)
- TMSB15A (thymosin beta 15A)
- CASP8AP2 (caspase 8 associated protein 2)
- LGR4 (leucine rich repeat containing G protein-coupled receptor 4)
- FAM13A (family with sequence similarity 13 member A)
- MYCBP (MYC binding protein)
- TMT1A (thiol methyltransferase 1A)
- SSX2IP (SSX family member 2 interacting protein)
- PTHLH (parathyroid hormone like hormone)
- TMSB15B (thymosin beta 15B)
- ID2B (inhibitor of DNA binding 2B (pseudogene))
- VAMP1 (vesicle associated membrane protein 1)
- IGF2BP3 (insulin like growth factor 2 mRNA binding protein 3)
- MKI67 (marker of proliferation Ki-67)
- GPER1 (G protein-coupled estrogen receptor 1)
- SHROOM2 (shroom family member 2)
- ATG5 (autophagy related 5)
- F2RL1 (F2R like trypsin receptor 1)
- CYP1B1 (cytochrome P450 family 1 subfamily B member 1)
- NAP1L3 (nucleosome assembly protein 1 like 3)
- NMRK1 (nicotinamide riboside kinase 1)
- SERPINB1 (serpin family B member 1)
- TRIM68 (tripartite motif containing 68)
- CEP350 (centrosomal protein 350)
- RC3H2 (ring finger and CCCH-type domains 2)
- ALMS1 (ALMS1 centrosome and basal body associated protein)
- TACC2 (transforming acidic coiled-coil containing protein 2)
- AGL (amylo-alpha-1,6-glucosidase and 4-alpha-glucanotransferase)
- HES1 (hes family bHLH transcription factor 1)
- GLDC (glycine decarboxylase)
- AMACR (alpha-methylacyl-CoA racemase)
- PTGER4 (prostaglandin E receptor 4)
- CEP68 (centrosomal protein 68)
- IRS1 (insulin receptor substrate 1)
- LIMK2 (LIM domain kinase 2)
- PRAME (PRAME nuclear receptor transcriptional regulator)
- UBE2L3 (ubiquitin conjugating enzyme E2 L3)
- JADE2 (jade family PHD finger 2)
- C1QTNF3 (C1q and TNF related 3)
- MED24 (mediator complex subunit 24)
- MAP3K5 (mitogen-activated protein kinase kinase kinase 5)
- MBTPS2 (membrane bound transcription factor peptidase, site 2)
- SP110 (SP110 nuclear body protein)
- HOXA10 (homeobox A10)
- CHRM3 (cholinergic receptor muscarinic 3)
- TGOLN2 (trans-golgi network protein 2)
- HAS2 (hyaluronan synthase 2)
- SERPIND1 (serpin family D member 1)
- C1QTNF3-AMACR (C1QTNF3-AMACR readthrough (NMD candidate))
- EHHADH (enoyl-CoA hydratase and 3-hydroxyacyl CoA dehydrogenase)
- PPCDC (phosphopantothenoylcysteine decarboxylase)
- LIAS (lipoic acid synthetase)
- TENM4 (teneurin transmembrane protein 4)
- PEX11A (peroxisomal biogenesis factor 11 alpha)
- ETV1 (ETS variant transcription factor 1)
- GRSF1 (G-rich RNA sequence binding factor 1)
- TNIK (TRAF2 and NCK interacting kinase)
- SAXO6 (stabilizer of axonemal microtubules 6)
- NASP (nuclear autoantigenic sperm protein)
- PBX1 (PBX homeobox 1)
- E2F8 (E2F transcription factor 8)
- POMZP3 (POM121 and ZP3 fusion)
- ORC1 (origin recognition complex subunit 1)
- HNRNPDL (heterogeneous nuclear ribonucleoprotein D like)
- LINC00273 (long independently transcribed non-coding RNA 273)
- EPS15L1 (epidermal growth factor receptor pathway substrate 15 like 1)
- SELENBP1 (selenium binding protein 1)
- CDC7 (cell division cycle 7)
- TRIB2 (tribbles pseudokinase 2)
- THADA (THADA armadillo repeat containing)
- GUCY1B1 (guanylate cyclase 1 soluble subunit beta 1)
- ALDH3A2 (aldehyde dehydrogenase 3 family member A2)
- SLF2 (SMC5/6 complex localization factor 2)
- SIDT2 (SID1 transmembrane family member 2)
- ID2 (inhibitor of DNA binding 2)
- TMPO (thymopoietin)
- MAP2K6 (mitogen-activated protein kinase kinase 6)
- DTL (denticleless E3 ubiquitin protein ligase adapter)
- PSD3 (pleckstrin and Sec7 domain containing 3)
- GJA9-MYCBP (GJA9-MYCBP readthrough)
- ZC4H2 (zinc finger C4H2-type containing)
- SPRY4 (sprouty RTK signaling antagonist 4)
- ATP2C1 (ATPase secretory pathway Ca2+ transporting 1)

Up in PC3 cells (182):
ABO, ADAM3A, ADCY8, AFDN, AKAP17A, AKAP5, AKR1C4, ALDOAP2, ALDOB, AMIGO2, ARHGAP28, ARHGEF10, ASNS, ATF3, AZGP1, BAZ1B, BCL2L1, BRAP, BTF3P11, BTN3A3, C1orf116, CALB1, CCL2, CCL5, CCN1,
CDH6, CEACAM7, CEBPB, CHAC1, CIRSR, CLDN1, COL5A2, CPN2, CTH, CXCL1, CXCL2, CXCL6, CXCL8, DDIT3, DDIT4, DENND3, DLC1, DMP1, DNAJB9, DNAJC3, DSPP, DUSP5, EEA1, EPB41L4A, F2RL2,
FERMT2, FGFR2, FLT3LG, FRMD4B, FST, GABBR2, GAGE1, GAGE12C, GAGE12D, GAGE12E, GAGE12F, GAGE12G, GAGE12H, GAGE12I, GAGE12J, GAGE2A, GAGE2B, GAGE2C, GAGE2D, GAGE2E, GAGE3, GAGE4, GAGE5, GAGE6, GAGE7,
GAGE8, GBX2, GDF15, GPRC5A, GPRC5B, GRM8, GUCA2A, HDAC9, HERPUD1, HMGB1P17, HOXD10, HSPA5, HYOU1, ICAM1, IFT74, IGHG1, IGHG2, IGHM, IGHV3-72, IGHV4-31, IL1RN, IL6, INAVA, INHBA, INSIG1,
KCND3, KRT34, KYNU, LARGE1, LILRB2, LIMD1, LIN7A, LINC00328, LOC100653049, LOC202181, LOC57399, MAGI2, MANF, MAP1A, MLLT10P1, MMP13, MUC5B, NAG18, NR2E3, NRG1, PA2G4P2, PAWR, PBRM1, PCP4, PDIA4,
PDX1, PHF2, PHF3, PKD2L2, PLAT, PMEPA1, POLH, PPP1R15A, PPP1R2C, PPP1R3A, PRB1, PTGER3, PTGS2, PTX3, QKI, RBPMS, SARM1, SCNN1D, SDF2L1, SEL1L, SERPINE1, SIX3, SLC11A1, SLC35E3, SLC38A2,
SNAPC1, SNAPC5, SOX5P1, SP100, SPAG8, SPATA1, SPRR1A, SPTLC3, SQSTM1, SSX1, STK4, TBCE, TFAP2A, TGFB2, THBS1, TIGD6, TNFAIP3, TNP2, TRIB3, TRO, TXNRD1, UGCG, UTP14A, WIPI1, XYLB,
ZBTB7A, ZC3H7B, ZMYM6, ZNF385D, ZNF415, ZNF440, ZNF81
